Organism: Homo sapiens
Source: Enrichr library LINCS L1000 Chem Pert
Set type: genes differentially expressed after treatment with a drug or compound
Resource: https://clue.io/

Up-regulated or higher (55):
PGM1, CXCR1, CLDN7, RARB, ARPP19, HEMK1, FAIM, PHKB, AP3B1, PHGDH, BCLAF1, CACNG4, ST3GAL6, KDM5B, DHRS12, CLN8, CD44, ZNF586, SYK, CEP104, DICER1, AKR1C1, CCR9, LDB3, SLC5A6,
NR2F6, FMR1, ARHGAP33, ARL6IP1, JPT2, HNF4G, OR10J1, PMPCA, DR1, EPS8, ARHGAP35, PNLIPRP2, PTK2B, ATP2B3, AKR1B1, C11orf71, DMWD, EN1, CMPK1, CAPN10, ARID1A, EPOR, ADSL, ALDH18A1, AMACR,
EMC7, H1-10, HSP90B1, UTP14A, ITGB3

Down-regulated or lower (35):
AAK1, ABCA6, ACSL5, AGGF1, ARHGAP33, BAD, BPIFA1, BRD3OS, CA4, CHN2, CMA1, COPS8, COX7C, CPA1, CPA2, CUL4B, DNAI2, DNAJC6, EED, GABBR1, GLYR1, GTF2IRD1, GTF3A, HBB, HDAC6,
HOXB8, KCNK5, KIF14, MARS1, METRN, POU3F2, SPAG7, TBC1D9, TBX19, YRDC

Gene list: CPC006 SW620 6H-BRD-K15563106-177.6
